Set: vitamin c DB00126 mouse GSE46319 sample 3506
Species: Mus musculus
Database: Enrichr library Drug Perturbations from GEO
Study: GSE46319
Set type: genes differentially expressed after treatment with a drug or compound
Resource: http://www.ncbi.nlm.nih.gov/geo/

Up-regulated or higher (344):
1700003E24Rik, 1700013H16Rik, 1700018B24Rik, 1700024J04Rik, 1700049E17Rik1, 1700091H14Rik, 2410024N13Rik, 3830403N18Rik, 4930486L24Rik, 4930519F16Rik, 4930555G01Rik, 4933427D06Rik, 5330432E05Rik, Abcb1b, Abhd5, Acta2, Actg2, Adgrg6, Adrb2, Ahsg, Akr1c18, Ano3, Anxa8, Arhgef33, Aspa,
Asz1, Atxn1, AY761184, Bglap2, Bglap3, Bgn, Brdt, C130073F10Rik, Capstert, Casp14, Casp8, Cbr3, Ccdc152, Ccdc169, Ccdc172, Ccdc73, Ccn1, Ccnyl1, Cd200, Cd44, Cd80, Cdrt4, Ceacam10, Ceacam20, Chac1,
Clec2i, Cnga3, Cox6a2, Cox7b2, Coxfa4l3, Cpne2, Cryga, Crygd, Ct55, Cyp2b23, Cyp2c55, Cyp4a12b, Cyyr1, D830030K20Rik, Dab2, Dazl, Dcaf12l1, Dcaf8l, Dcn, Ddit4, Ddit4l, Ddr2, Defa15, Defa17, Defa23,
Defa24, Defa25, Defa26, Defa30, Defa38, Defa6, Dmrtc1c2, Dpep3, Dynll2, Dynlt2a3, E330020D12Rik, Edn1, Efemp1, Efhc2, Egfl6, Eif5, Eps8, Erf, Fabp5, Fabp7, Fabp9, Fam3b, Fancm, Fank1, Fat1,
Fbln5, Fcgr2b, Fgl1, Fkbp10, Fkbp6, Foxd3, Fsip1, Fthl17e, Fthl17f, Fus, G530012D18Rik, Gatm, Gca, Gdf15, Gen1, Gja1, Gm10340, Gm10375, Gm10406, Gm10409, Gm10413, Gm14632, Gm14819, Gm15085, Gm16367,
Gm16405, Gm2237, Gm2889, Gm2897, Gm3002, Gm3020, Gm3173, Gm3373, Gm3500, Gm3558, Gm3636, Gm3667, Gm3696, Gm4297, Gm5458, Gm5622, Gm5796, Gm5797, Gm773, Gm8050, Gm8159, Gm8267, Gm9, Gm904, Gnal,
Gpnmb, Gpx2, Gpx6, Gria3, Gsto1, Gtsf1, H19, H2-Eb1, H60b, Hal, Hapln3, Hnrnph1, Hormad1, Hsf3, Hsph1, Htra1, Igf2, Igll1, Inhbb, Inpp5d, Ints6, Kcmf1, Kdm5d, Khdc3, Klk1b24,
Liph, Lix1, Lonrf3, Lox, Lrrc8c, Lum, Ly6a, Ly6c1, Ly6k, Fez1, Mael, Magea13, Magea3, Magea4, Magea5, Magea6, Magea8, Magea9, Mageb4, Man2a1, Meioc, Meis2, Mep1b, Mgat4c, Minar2,
Mir377, Mir675, Mir680-2, Mme, Msc, Mup3, Myl9, Nat1, Nat8f6, Nat8f7, Nckap1l, Neb, Nefm, Neurod1, Nkx2-9, Nlrp14, Nlrp4f, Nnat, Nup62cl, Nxf2, Olah, Id3, Or5w22, Pam, Pard3,
Parm1, Pcsk1n, Pdha2, Penk, Perp, Pgm2l1, Phlda1, Pierce1, Pik3r3, Pla2g4a, Ppp1r14d, Ppp2r2c, Pramel12, Pramel3a, Pramel48, Pramel6, Pramel7, Prex2, Pros1, Prrx1, Ptpn14, Pttg1, Pwwp4a, Qpct, Rb1,
Rbm44, Rbmy, Rec114, Reep1, Rhox1, Rhox13, Rhox2b, Rhox2c, Rhox4a, Rhox4d, Rhox4e, Rhox4g, Rnd3, Rnf125, Rnf212, Rpl39l, Scp2d1, Serpina3m, Serpine2, Serping1, Sgk1, Sh3rf2, Slc24a5, Slc25a31, Slc30a1,
Slc30a4, Slc35d1, Nat2, Slc40a1, Slc43a3, Slc51a, Slc5a1, Slco2a1, Slmap, Smc1b, Snai2, Snora19, Snora33, Sohlh2, Sp110, Spata22, St8sia5, St8sia6, Steap1, Stra8, Syce1, Sycp1, Sycp2, Taf4b, Taf7l,
Taf9b, Tagln, Tcfl5, Tcp11l2, Tek, Tex101, Tex13b, Tex15, Tex19.2, Tfap2b, Thbs1, Ticrr, Timm8a2, Timp2, Tktl1, Tktl2, Tmem150a, Tnfaip6, Tpk1, Trgv2, Trgv6, Trib3, Ttc39c, Tuba3a, Tuba3b,
Uba1y, Ube2l6, Ubl5b, Usp26, Vegfc, Vmn1r14, Wfdc15a, Xlr, Xlr3b, Xlr4c, Xlr5a, Zbtb10, Zfp229, Zfp365, Zfp809, Zfp951, Zfp975, Zfp998, Zfy1

Down-regulated or lower (256):
2410137M14Rik 2610528J11Rik 2810408A11Rik 5830454E08Rik 9430069I07Rik AA987161 Abcd4 Abhd14b Acap1 Acbd7 Ackr3 Acp5 Adgrg1 Adgrl1 AI464131 Aldh1b1 Aldoc Alyreffm10 Amn1 Ank3 Ankrd37 Anpep Anxa2 Aplp1 Aqp11
Arhgap45 Ark2c Armcx1 Armcx2 Armh4 Arsa Aspn Atp2a3 Baiap2l1 Bbs4 BC021614 Bdh2 Bhlhe40 Bloc1s3 Bnip3 Calb2 Camk2n1 Capg Capn5 Card6 Castor1 Catsperd Cavin1 Ccdc191 Ccdc68
Ccng2 Cd68 Cdc25c Cfap144 Cldn4 Clgn Clmn Clybl Copz2 Cotl1 Coxfa4l2 Cpt1b Crb3 Crip1 Csrp1 Cyba Defb25 Dhrs7 Dmrtc2 Dnah8 Dnmt3l Duxbl1 Ebf1 Egln3 Eid2b
Eif1ad7 Eno1 Eno1b Eno2 Eno3 Enpp3 Enpp5 Ezh1 F630048H11Rik Fah Fam111a Fgf11 Fhl1 Fndc10 Foxh1 Fzd4 Gabarapl1 Gadd45b Galk1 Gcat Gdap10 Gfpt2 Glb1l2 Gldc Gm11545
Gm13043 Gm13375 Gm2a Gm5174 Gng3 Gng7 Gngt2 Grb7 Gstm2 Gstm3 Gstm7 Gstt2 Guca1a H1f0 H2bc21 H3c15 Hexb Hif3a Hmgn5 Ifi30 Ifi35 Ift25 Il23a Il2rg Irgm2
Kank1 Kcnip2 Khk Krtdap Kyat1 Ldha Ldlrad3 Lhpp Lst1 Map2k6 Mboat2 Mdc1 Mga Mgarp Mgst3 Mir15b Mir186 Mir301 Mocos Msi1 Mt4 Mvb12b Myb Myl7 Napsa
Narf Ndrg1 Ndrg2 Nenf Nicn1 Nlrp4a Nxph4 Or2y7 Mia P2rx4 P4ha1 Padi2 Patl2 Pbx1 Pcbd1 Pcgf1 Pclaf Pdcl2 Pdk2 Pdpn Pdxp Pex39 Pfkl Pgk1 Pglyrp1
Pgm2 Phlda2 Pianp Plin3 Pltp Plxdc1 Pold4 Porcn Pou2f3 Ppm1k Pramel19 Prelid2 Prr15l Prss48 Prxl2b Ptgis Pxylp1 Pygl Rac2 Rad9b Rasgrp1 Rasgrp2 Rbp1 Rcn3 Rhd
Rhpn2 Rnf157 Rnf208 Rny3 Rps23rg1 Rras S100a1 S100a13 S1pr1 Selenom Selplg Serpina1c Sft2d2 Slc16a3 Slc17a9 Slc19a3 Slc30a2 Slc44a4 Slc68a1 Slc9a5 Snora69 Snord1b Soat1 Stag3 Stom
Tcl1 Tcstv1a Tcstv2c Tcstv3 Tcstv5a Tdpoz3 Tdrd12 Tes Tex24 Tgfb1 Thrsp Tm7sf2 Tmem45a Tmem92 Tmprss12 Tpi1 Trappc6a Trh Trim63 Tspo2 Usp11 Vmn2r86 Xpa Zfp119b Zfp595
Zfp738 Zfp811 Zfp931 Zfp946 Zik1 Zscan4b
